Organism: Homo sapiens
Source: Enrichr library LINCS L1000 Chem Pert
Set type: genes differentially expressed after treatment with a drug or compound
Resource: https://clue.io/

Up-regulated or higher (40):
- GPX4 (glutathione peroxidase 4)
- PRAF2 (PRA1 domain family member 2)
- BNIP3L (BCL2 interacting protein 3 like)
- TENT5A (terminal nucleotidyltransferase 5A)
- IER5 (immediate early response 5)
- LMO3 (LIM domain only 3)
- CD59 (CD59 molecule (CD59 blood group))
- SQSTM1 (sequestosome 1)
- CHCHD7 (coiled-coil-helix-coiled-coil-helix domain containing 7)
- ARMCX2 (armadillo repeat containing X-linked 2)
- PPP3CA (protein phosphatase 3 catalytic subunit alpha)
- FHL1 (four and a half LIM domains 1)
- H2BC5 (H2B clustered histone 5)
- TPD52 (tumor protein D52)
- H3C10 (H3 clustered histone 10)
- H2AC6 (H2A clustered histone 6)
- MEF2C (myocyte enhancer factor 2C)
- RCAN1 (regulator of calcineurin 1)
- SOCS2 (suppressor of cytokine signaling 2)
- LYPD1 (LY6/PLAUR domain containing 1)
- ZMAT3 (zinc finger matrin-type 3)
- ALCAM (activated leukocyte cell adhesion molecule)
- H2BC21 (H2B clustered histone 21)
- ADCY9 (adenylate cyclase 9)
- MXI1 (MAX interactor 1, dimerization protein)
- H2BC12L (H2B clustered histone 12 like)
- H1-2 (H1.2 linker histone, cluster member)
- POLD4 (DNA polymerase delta 4, accessory subunit)
- LXN (latexin)
- GSTM3 (glutathione S-transferase mu 3)
- BZW2 (basic leucine zipper and W2 domains 2)
- HLA-DQA1 (major histocompatibility complex, class II, DQ alpha 1)
- PBX3 (PBX homeobox 3)
- RHOQ (ras homolog family member Q)
- LRPAP1 (LDL receptor related protein associated protein 1)
- UCHL1 (ubiquitin C-terminal hydrolase L1)
- FZD6 (frizzled class receptor 6)
- ALDOA (aldolase, fructose-bisphosphate A)
- H2BC12 (H2B clustered histone 12)
- TOX (thymocyte selection associated high mobility group box)

Down-regulated or lower (61):
CCL2 TOX3 MYC IGKV4-1 MAFB HMGB2 CYP1B1 NUP85 CXCL14 PLAAT4 FOSL1 COL4A2 SV2B CFB KLF4 CDK4 FABP7 PLSCR4 SERPINA1 RBM47 ZIC1 CCNA2 BIRC5 DPT TOP2A
CCL19 PYCR1 AQP3 KIF20A MTA1 KRT18 SERPING1 IGLV2-23 SUV39H1 SOX9 SLC1A3 IGLV3-19 RGS2 SCGB2A2 IGKC AZGP1 SECTM1 IGKV1-5 TM4SF1 IGHM IGLJ3 MMP7 SLC29A1 PLK1 DIXDC1
HOXB6 TRBC1 LTF ZFP36L1 SERPINB5 ABCA8 TF LGALS3BP TFF3 HLA-DQA1 FBLN1

Set: LJP008 HCC515 24H-I-BET-1.11
